Gene list: 28d BZD
Species: Rattus norvegicus
Database: Enrichr library TG GATES 2020
Set type: genes differentially expressed in rat or human cells and tissues after a compound
Resource: https://toxico.nibiohn.go.jp/english/

Genes (262):
Abcc2, Abcg5, Abcg8, Abhd2, Abhd6, Acaa2, Acacb, Acad10, Acad11, Acat1, Aco1, Acot1, Acot2, Acot3, Acot8, Acot9, Acsl3, Acsm3, Acyp2, Adam15, Adam22, Adamts5, Adgrg2, Adh1c, Adh4,
Adh7, Adig, Adora1, Agtr1a, Aig1, Aldh1a1, Aldh1a7, Aldh1b1, Aldh1l2, Aldh5a1, Anxa7, Apoa1, Apoa4, Apom, Aqp7, Asah2, Asb5, Asns, Atp2b2, B3gnt2, B4galt1, Bbs2, Bche, Bcl6b, Bhlhe40,
Bmp8a, Cacna2d3, Caprin2, Ccnd1, Ccno, Cd163, Cd46, Cebpz, Cela1, Cemip2, Chchd6, Cidea, Cldn25, Clmb, Cmya5, Col1a1, Col6a3, Comtd1, Coq10a, Cpt2, Crat, Crem, Crot, Crppa, Crybg2,
Csrp1, Cxcl12, Cyp1a2, Cyp26a1, Cyp2f4, Cyp2j4, Cyp2t1, Cyp4a1, Cyp4a3, Cyp4a8, Cyp8b1, Cystm1, Dab1, Decr1, Decr2, Dennd2d, Dhdds, Dnajb9, Ech1, Eci1, Ednra, Ehhadh, Elovl5, Epcam, Epha2,
Eri2, Esr1, F5, Fabp7, Fads2, Fbxo46, Fn3k, Foxp2, G0s2, Gas6, Gbgt1, Gcdh, Glyatl2, GM14744, Gnai3, Gnat3, Gpr146, Gsta3, Gstm7, Gstp3, Gstt1, Gyg1, Hadha, Hadhb, Hdc,
Hibch, Hmgcl, Hmgcr, Hsdl2, Hspa4l, Hyal3, Hyls1, Igfbp3, Inhba, Inhbe, Jam3, Klrg1, Lgals3, Lin7a, Lmo7, LOC100912469, LOC102546784, LOC102546992, LOC501038, Lox, Lpl, Lrp3, Ltbp4, Lyst, Me1,
METTL7A1, Mgam, Mgat2, Miox, Mipep, Mmd2, Mme, Mmp14, MOBQ2, Msh3, Mt2, Mterf2, Nap1l1, Nceh1, Nipal2, Npdc1, Nr1i3, Nr3c1, Nucb2, Nupr1, Oaf, Obp3, Otub2, P2ry2, Papss2,
Pcsk6, Pdcd4, Pdp2, Pdzph1, Pex11a, Pex19, Pgrmc2, Pitrm1, Pklr, Plaat3, Plxna4, Prss32, Pter, Ptgfrn, Ptprk, Pyroxd2, R3hdm2, Rab11fip5, Rab30, Rcan1, Rdh5, Rec114, Rgs16, Rhof, Rnd3,
Rnf144a, Rnf144b, Rnf6, Rprm, Rtn4, Rtn4rl2, Sbspon, Sdc1, Sdf2l1, Serpina7, Sgcb, Sh2d4a, Sh3yl1, Slc16a12, Slc25a12, Slc25a20, Slc25a25, Slc27a2, Slc29a1, Ca1, Slc43a1, Slc46a1, Slc4a4, Slco1a4, Smco4,
Smim1, Snrpb2, Sorl1, Spin2b, Spink1, Spmip11, Sri, Ssx2ip, Stac3, Stard3nl, Stra6l, Sugct, Ten1, Tfrc, TIC1, Timm21, Tkfc, Tmem184c, Tor1b, Tpst1, Trak1, Trim47, Ttc13, Ttpal, Tusc3,
Ube2n, Ugp2, Ugt2b34l1, Usp38, Vnn1, Vps13c, Vwa8, Wfdc21, Zdhhc2, Zdhhc23, Zfp84, Zwint
